Organism: Homo sapiens
Source: Enrichr library RNAseq Automatic GEO Signatures Human
Set type: genes differentially expressed between conditions of a GEO RNA-seq study

Up-regulated or higher (250):
PSAP, LPAR1, LAMA4, TESC, ATP2B4, ATXN2L, SLC22A4, SORL1, PRAG1, LRP1, TRIM2, PLBD2, RPN2, SAT1, CCN3, SLC3A2, MANSC1, GDF15, ANO10, ESYT1, ATP6AP1, EGFR, P2RX5, PODXL, GLB1,
MBTPS2, ABCC3, ADRM1, TMX2, NCSTN, TAP2, GBP3, CYB5R1, MAOB, SERINC5, CERS6, ADAM22, PAM, NHSL1, PVR, ACP2, QSOX2, SERINC1, HS6ST2, NUCB1, SLC38A10, TAP1, NOMO2, MFGE8, SLC27A2,
LAMC1, EMC1, SCARB2, RASEF, PLOD3, SLC52A2, CASP1, PI4KA, ROBO1, FKBP14, LMAN2L, CAST, LRP8, ZMPSTE24, DIAPH1, ITGA4, TGFBR2, ABLIM2, FUCA1, IL6ST, ALG12, ITGB5, ROR2, PNP, CCN5,
PDIA3, LGALS3BP, CKAP4, TAGLN, RFT1, ALG1, SLC27A4, TBC1D2, ATAD1, TNFRSF10B, MFAP3, ITGA11, ENDOD1, ENTPD7, POGLUT2, DNASE2, HLA-E, SCFD2, IGFBP7, CHN2, HEXA, ANXA5, SLC1A5, RALGAPA2, GLA,
SLCO4A1, TTC17, GNS, NRCAM, LMBRD2, POGLUT3, JAK1, PIGO, GPNMB, ATP6V0A1, LUM, ITGA1, GBA1, OSMR, PHLDA1, SNTB1, SCPEP1, EPAS1, SH3BP4, EDEM3, ANTXR1, NTN4, SERPINI1, SHROOM3, IL24,
EIF4G3, MYL9, TMEM47, CHPF, TM9SF2, MICAL2, ABCB6, GRN, THBD, AGT, SLC39A6, THSD4, CPVL, GREM1, TMED9, ALPL, STAT3, SLC7A1, NPC1, DHCR24, TPRA1, ARHGAP45, SLC1A1, QSOX1, FZD6,
FARSA, PXDN, WFDC1, HEXB, GAS6, SRPRA, DUSP6, TPBG, EPGN, TFPI, FBLN1, C1R, SLC2A3, CDCP1, SLC35F3, ABHD2, FBLN5, ATP6AP2, SOAT1, LOX, TXNDC16, RFTN1, SERPINH1, NDNF, KIAA0319,
PLXDC2, SLC6A6, LPL, MAN2A2, ARFGEF3, SPOCK1, SRGN, CPD, MRC2, KCNK15, TGOLN2, MME, HIF1A, PCDH7, CLMP, ST3GAL1, SQOR, LMF2, P4HB, PIGK, SLC1A3, PTGS2, ITGA3, EXT2, MSN,
WLS, TEX2, WFS1, MCAM, SAP130, ATF6, SLC7A11, LAMB2, CREG1, NQO1, ATP10D, FAS, MSLN, TJP2, ICAM1, FSTL1, SIPA1L2, FAP, GANAB, SLC31A1, HRK, SLC16A6, STT3B, RETREG1, SLC35G2,
GALE, RAPH1, SMPD1, SEMA3F, STIM1, IGFBP4, LTBP1, EPHX1, SEC61A1, TNNC1, MAN1A1, RAET1G, GDA, C1S, AGRN, TNFRSF14, TGM2, EDIL3, SLC38A7, ERMP1, PRKCH, ABCA1, PAG1, SLC12A4, DSG2

Down-regulated or lower (250):
ACVR2B, AHSA2P, AMZ2, ANKRD10, ANKRD33B, ANKRD36C, ANKRD61, ANP32E, ARL15, ARL5A, ATG10, ATP5PF, ATXN3, AZIN2, BCL7C, BRD9, C1QTNF3-AMACR, C8orf88, CAPRIN2, CARD10, CBFB, CBR4, CCDC34, CCDC57, CCNC,
CCNG1, CCNL2, CCSAP, CDC25C, CDC42, CDCA4, CDK1, CDKN1C, CDKN2C, CENPH, CENPW, CEP112, CEP44, CEP72, CFAP300, CFL2, CHCHD7, CLNS1A, CMB9-22P13.1, CREG2, CRLS1, CTD-3088G3.8, DAZAP1, DCP2, DEK,
DENR, DHFR, DNAJC19, DUSP19, DUT, DYNLT1, EBLN2, EDN2, EFCAB10, EIF2A, EIF2S3, EIF3E, ENY2, FABP5, FAM13C, FAM149B1, FBL, FBXW4, FCF1, FDX1, FKBP11, FKBP3, FOXO4, GABRE, GCSH,
GEMIN6, GFPT2, GGCT, GNG10, GOLGA8B, GPBP1L1, GPR161, GRK5, HECA, HINT1, HMGB1, HMGB3, HMGN1, HMGN4, HNRNPA1, HPGD, HSBP1, IFT54, IMPDH2, KAT8, KATNBL1, KCNQ1, KHDC4, KRT15, KRT19,
LMO1, LNP1, LPGAT1, LRRC75A, LRRCC1, LRRIQ3, LSM7, LTA4H, LUC7L3, LY6G5B, LYRM7, MAD2L1, MAF1, MAFK, MARVELD3, MEIS1, METTL26, MICALL2, MICOS10, MND1, MPLKIP, MRPL13, MRPS14, MTA1, MTFMT,
MTURN, MUM1, MYOM3, MYPN, MZT1, NAIP, NAP1L1, NDUFB8, NDUFC1, NEBL, NECAB1, NEK10, NFU1, NHP2, NME2, NT5C3B, NUCKS1, NUDCD2, OAZ1, OLA1, OSBPL9, PABPN1, PAFAH1B2, PAIP2, PAK3,
PCNP, PFN2, PILRB, PIN4, PLCXD3, PLEKHA1, PLEKHA2, PLK4, PM20D2, PNPLA4, PPA1, PPP2R5C, PRSS53, PSD3, PSD4, PTGR3, PTMA, RAB31, RAP1A, RAP2A, RASSF4, RB1CC1, RHBDL3, RHOBTB3, RILPL2,
RMND5A, RP11-124L9.2, RP11-188C12.2, RP11-192H23.4, RP11-382A20.3, RPA3, RPL12, RPL17, RPL22, RPL36, RPL38, RPL7, RPLP0, RPS12, RPS2, RPSA, RSPH3, RSRC1, RTF1, S100A10, S100A2, S100A3, S100A4, S100A6, SAMD11,
SERGEF, SKA2, SKP2, SLC37A2, SLIRP, SMG1P7, SMURF2, SNRPD1, SNRPE, SNRPF, SNRPG, SNX32, SPC24, SPTSSA, SREK1IP1, STAC, STAG3, SUV39H2, SUZ12P1, TATDN1, TCFL5, TIPE1, TMEM14A, TNFAIP8, TP53INP1,
TPPP, TRIM41, TRPA1, TSPOAP1, TTK, TUBA1A, UBE2I, UBTD2, UCHL3, UNC5D, URI1, WASH5P, WASH6P, WDR27, XRCC2, XTBD1, YBX1, YWHAZ, ZFX, ZNF124, ZNF286B, ZNF738, ZNF765, ZNF788P, ZSCAN2

Gene set: Mapping Multi-Layered Environmental Stress GSE113171 1
Study: GSE113171
